Gene set: AB-87-II61_0.01uM
Species: Homo sapiens
Database: Harmonizome dataset NIBR DRUG-seq U2OS MoA Box Gene Expression Profiles
Description: Dose=0.01uM, 2-(3,4-Dichlorobenzylidene)hydrazinecarboximidamide, Neuropeptide FF Receptor 2 (NPFF2) Agonists targeting NPFFR2 (Novartis, 9573348)
Link: https://pubchem.ncbi.nlm.nih.gov/compound/9573348
Set type: drug perturbation
Association: gene-drug perturbation associations by differential expression of gene following drug perturbation
Measurement: gene expression by RNA-seq

Increased expression (34):
RPL35, GAPDH, CSNK2B, TUBA1B, RPL23, FAU, RPS21, RPL19, LSM7, UBA52, ANXA2, RPL37, XAGE1A, NNMT, ANAPC16, C19orf33, RPLP2, YBX1, TMSB10, TIMM8B, CST3, RPS29, RPS9, SOD2, LGALS1,
TIMM13, CD63, NDUFB9, RBX1, DNAJC8, RPS15A, TMEM256, NDUFB7, RPL31

Decreased expression (4):
- BCAP31 (B cell receptor associated protein 31)
- CALB2 (calbindin 2)
- MBOAT7 (membrane bound acylglycerophosphatidylinositol O-acyltransferase MBOAT7)
- KDSR (3-ketodihydrosphingosine reductase)
